# alpha-yohimbine

Organism: Homo sapiens
Source: DSigDB
Evidence: expression signature from Connectivity Map microarrays

Down in MCF7 cells (3):
CXCL12 HIRA EGR3

Up in MCF7 cells (1):
APP
